Organism: Homo sapiens
Source: Enrichr library LINCS L1000 Chem Pert
Set type: genes differentially expressed after treatment with a drug or compound
Resource: https://clue.io/

Up-regulated or higher (51):
ACAT2, AKAP10, AMACR, APAF1, ARHGAP19, ARHGAP22, ARID1A, ARMH3, BCAP29, BCKDHB, BTN2A1, CBX8, CD320, CDH2, CDH9, CEP85, CHRNA2, CIB2, CLCN5, CLCN6, CORIN, DAG1, DCTN5, DNAH3, DNAJB4,
DPT, DSG2, EPS8, FIS1, GNB5, HDGFL3, HMBS, HNRNPH2, ICAM2, KATNA1, KCNJ3, KIT, LEPR, LIMCH1, NFKBIA, NOTCH1, PDS5A, PLS1, RAB3GAP2, RFNG, SATB2, SDHB, SLC25A46, SMIM7, WDR26,
ZNF93

Down-regulated or lower (61):
CDC27 HFE IFNA14 IFI44L RRN3 LHCGR HBB DVL2 VPS28 AMIGO2 AKTIP BAD CD27 ITCH RPL18 OPLAH IKBKE CDK1 DEGS1 C1orf56 CNOT8 BCR APEH AK2 EDA
ZNF821 ZNF83 VCAN RASGRP2 YJU2 AVEN ANKRD12 BNC2 NHLRC2 ARID5A RFPL2 HLA-DRA IGF2R STAT5B EID1 IGFALS PPP1R17 ZNF287 CSPG5 CD81 TMEM267 USP14 CEBPA CNOT3 CD24
CHD7 GPX3 PHC1 COPS8 PLXNA1 CLN3 ATXN7L1 EP300 CRB1 DDX19A PKLR

Gene set: CPC014 PHH 24H-s1053-10.0
